Gene set: CD1A
Species: Homo sapiens
Database: Harmonizome dataset LINCS L1000 CMAP CRISPR Knockout Consensus Signatures
Description: CD1a molecule. This gene encodes a member of the CD1 family of transmembrane glycoproteins, which are structurally related to the major histocompatibility complex (MHC) proteins and form heterodimers with beta-2-microglobulin. The CD1 proteins mediate the presentation of primarily lipid and glycolipid antigens of self or microbial origin to T cells. The human genome contains five CD1 family genes organized in a cluster on chromosome 1. The CD1 family members are thought to differ in their cellular localization and specificity for particular lipid ligands. The protein encoded by this gene localizes to the plasma membrane and to recycling vesicles of the early endocytic system. Alternatively spliced transcript variants have been observed, but their biological validity has not been determined. [provided by RefSeq, Jul 2008] (NCBI Entrez Gene Database, 909)
Link: https://ncbi.nlm.nih.gov/gene/909
Set type: gene perturbation
Association: gene-gene associations by differential expression of gene A following perturbation of gene B
Measurement: gene expression by L1000 assay

Increased expression (249):
DNAJA3, RPS4Y1, TMSB15A, NUSAP1, FASN, BCHE, CXCL14, HOXC6, SERPINF1, CCL19, LDOC1, NMU, DEGS1, TFF3, AKR7A2, SELENOP, HOPX, OLFM1, C4BPA, APLP2, P4HB, SLC37A4, NFATC3, DCLK1, SLIT2,
KIF20A, RNASE1, CST3, HS3ST1, SPON2, POLE2, INSIG1, PRDX2, ACAD8, DCXR, RXRA, CD320, BANK1, LY6E, APMAP, FGFR3, AKR1B1, SRP9, HMGB3, BIRC5, TPSAB1, KDM5D, PPA2, SKP2, LGR4,
ADH1B, EIF1AY, BAD, STK39, GUSB, TMEM106C, HYOU1, RACGAP1, PAFAH1B1, CYP2B6, TNC, RAPSN, ZBTB20, NOTCH2, LGR5, SUB1, FOXM1, LBR, APOB, ABCC4, ZBTB18, NPM3, PLA1A, CPB1, PCGF3,
RPA1, TM7SF2, SDC2, GINS1, AKT1, FIS1, CENPX, NCAPD3, SFTPB, TBC1D9, GRB14, ATP5ME, KANK2, EML3, TRAPPC4, TK1, CDCA4, GNG10, PRR15L, TYROBP, ATF1, AKR7A3, CTBP1, DBF4, FBXO5,
ACTL6A, KIF18B, NRGN, ITGB3BP, FGF13, OGFOD3, CYB5A, SORD, CDC7, SH3BGRL, TFPI, PHTF2, TMX1, COL1A2, BEX1, DLGAP5, CST6, NPY1R, CPVL, IDO1, IMPA2, CBX3, BMI1, TIA1, CCNF,
POLR2L, MMP2, VKORC1, GANAB, PTGER3, PRC1, THAP7, GET1, TGFBI, RAB38, MAD2L1, HADHA, NSL1, FEN1, RPA3, HELLS, HABP2, NTS, CENPU, ESR1, AKAP7, GTSE1, PRKCB, RAMP1, ITGAE,
DUT, GAL, LPCAT1, PLCB3, RRM2, RPL10, ABHD17A, GNG11, ELP5, SFTPA2, NUP85, ESPL1, MCM6, RUFY3, MAOA, C1R, TMEM165, BNIP3, HPN, GSTT1, TRA2A, CIT, ECI2, HMGB2, IGF2BP3,
TROAP, C7, ANXA5, AADAC, GBA1LP, ISYNA1, RAD51AP1, LOXL1, OIP5, CP, PPP1R1A, CROCCP2, KCNE4, THAP12, PDZK1, NUP43, FRZB, TACC3, PGC, TRMT5, COMMD8, CAMKK2, MICU2, EMP3, KCNS3,
FGFR1, MMP9, NVL, COL6A2, ANGEL2, PMF1, GAA, CHN1, LRIG1, HMGCS1, FMO5, NAA40, HDHD5, EDRF1, ARNT2, CCNL2, NSD2, IL17RB, FAM3C, NPY, GABBR1, MIOS, VPS72, TMPO, NOTCH2NLA,
CDK1, COL4A3, C2CD5, PDGFRL, ATG4B, ELOVL6, KLHDC2, DCPH1, C1orf174, MAEA, TOP2A, TIMELESS, CDC45, PTGDS, C6, DTYMK, NEIL3, AURKA, GZMK, ALG6, FSTL1, ENTR1, SETMAR, OTUD3

Decreased expression (250):
HSPA1A, ANXA1, TM4SF1, TNFAIP3, CDKN1A, ATF3, KLK10, MVP, CXCL8, S100P, KRT14, GPRC5A, ABLIM1, ADM, TRIM29, CEMIP, BHLHE41, DHRS2, CALB1, ISG20, HSPH1, NEBL, RGCC, RCAN1, IFI27,
CRYAB, S100A7, BMP4, NRCAM, HERPUD1, KLF6, RRAGD, SIK1, EIF5, TGFA, BAMBI, SPRR3, AOC1, GPX2, ZMAT3, COG7, ETHE1, IER5, SERPINB5, HSPA2, INHBA, XIC, RELB, ARHGEF3, HSPB1,
HMOX1, KLHL24, CCN2, LCN2, MAL, ID3, KRT5, MAFF, SLC2A10, MARCKS, PPP1R15A, LAMC2, BEX4, OPTN, HTRA1, UBE2L6, ZNF91, INAVA, CLTB, FAM107A, LAMP3, CARMIL1, LXN, HSPD1, PODXL,
MT1X, FSCN1, DNAJB2, METRN, SAT1, KLF9, JUNB, PMAIP1, ZFP36, HSD11B2, FTH1, KLK11, CAMK2N1, CXCL1, BTG2, CTSD, RIPK2, PITX3, IVNS1ABP, TNIP1, KLK6, PELI1, MYOF, FOSL2, DNAJB1,
SP100, VAMP8, SLC2A3, FAR2, FOLR1, TP53I3, SERPINB2, DSP, DKK1, MBD2, DIPK1A, PTBP3, PADI2, RFTN1, IFIT3, TIPARP, HSPA6, TNFRSF17, ASS1, PLIN2, POU2AF1, LAMB3, KRT13, ADD3, QPRT,
KPNA4, CORO1A, LIMK2, POSTN, SERPINB1, NT5E, KRT6A, KRT23, TICAM1, IFIH1, DNAJC6, IFIT1, MAP1LC3B, SPATS2L, NEDD9, ERAP2, PLK2, HBEGF, BAX, IRF1, ACTA2, PLIN3, KRT19, TARBP1, BBOX1,
PTP4A1, AREG, EIF6, RTCA, MALT1, SGK1, CA12, HIVEP2, CAST, JUP, AUTS2, SLC39A4, LGALS3BP, PDCD4, SLC18A1, TNFSF10, SLPI, CXCL3, CHST15, CYTIP, PTPRK, MSLN, GPM6B, NEU1, CXCL5,
ZBED2, CLDN8, FABP7, ZYX, SELE, S100A10, CDA, STAT1, CHD7, ITGA6, IL6ST, SWAP70, IL2RG, SLC12A2, KRT7, WIPI1, HEY1, FGFBP1, ABCG2, BCL3, ALDH3B1, ZFP36L2, RRS1, AQP3, IRF6,
NFKBIA, ZC3H12A, BMP7, SLC7A11, EPAS1, PLAUR, CEACAM1, CRABP2, FNDC3B, OLFML2A, TSPAN8, GJB3, RSL1D1, BID, PSMB8, PRSS21, ATP6V1H, AGPS, PEG3, PTHLH, MYO1C, ZNF165, SLC31A2, DNAJA1, GADD45A,
MX1, TJP2, PDZK1IP1, EMP1, IL1B, ADAM10, SQSTM1, HSP90AA1, ZFAND5, P4HA2, CD74, ELF1, PERP, TPM4, SEMA3B, KRT15, SERPINE1, EDN1, CST1, ICAM1, FXYD5, ASAP2, CYBA, RRAGC, H2AC6
